# BA-23-XC02_0.1uM

Organism: Homo sapiens
Source: Harmonizome dataset NIBR DRUG-seq U2OS MoA Box Gene Expression Profiles
Set type: drug perturbation
Association: gene-drug perturbation associations by differential expression of gene following drug perturbation
Measurement: gene expression by RNA-seq

Dose=0.1uM, Indoramin, alpha1-Adrenoceptor Antagonists targeting ADRA1B, HTR1E, HTR1F (Novartis, 33625)

Increased expression (1):
RIPOR3

Decreased expression (4):
- RPL32 (ribosomal protein L32)
- VPS37B (VPS37B subunit of ESCRT-I)
- PAFAH1B3 (platelet activating factor acetylhydrolase 1b catalytic subunit 3)
- RBP1 (retinol binding protein 1)

Link: https://pubchem.ncbi.nlm.nih.gov/compound/33625
